Organism: Homo sapiens
Source: Enrichr library HDSigDB Human 2021
Set type: gene signatures collected for Huntington's disease research
Resource: https://www.hdinhd.org/

Genes (44):
- DMBX1 (diencephalon/mesencephalon homeobox 1)
- AOAH (acyloxyacyl hydrolase)
- GUCY1A2 (guanylate cyclase 1 soluble subunit alpha 2)
- ODAD2 (outer dynein arm docking complex subunit 2)
- HSD17B14 (hydroxysteroid 17-beta dehydrogenase 14)
- MTFR2 (mitochondrial fission regulator 2)
- LNPEP (leucyl and cystinyl aminopeptidase)
- NAT2 (N-acetyltransferase 2)
- NAT1 (N-acetyltransferase 1)
- TCFL5 (transcription factor like 5)
- PLA2G2D (phospholipase A2 group IID)
- TNNI2 (troponin I2, fast skeletal type)
- LEFTY1 (left-right determination factor 1)
- HJV (hemojuvelin BMP co-receptor)
- BDH2 (3-hydroxybutyrate dehydrogenase 2)
- SIX1 (SIX homeobox 1)
- MNS1 (meiosis specific nuclear structural 1)
- RD3L (RD3 like)
- CD1D (CD1d molecule)
- TMIGD1 (transmembrane and immunoglobulin domain containing 1)
- MNDA (myeloid cell nuclear differentiation antigen)
- SLC6A16 (solute carrier family 6 member 16)
- UBASH3A (ubiquitin associated and SH3 domain containing A)
- ITK (IL2 inducible T cell kinase)
- CCER1 (coiled-coil glutamate rich protein 1)
- BST1 (bone marrow stromal cell antigen 1)
- IL22RA1 (interleukin 22 receptor subunit alpha 1)
- MS4A4E (membrane spanning 4-domains A4E)
- LSM7 (LSM7 homolog, U6 small nuclear RNA and mRNA degradation associated)
- TRIML2 (tripartite motif family like 2)
- SLC28A1 (solute carrier family 28 member 1)
- SHCBP1 (SHC binding and spindle associated 1)
- LEFTY2 (left-right determination factor 2)
- XKR4 (XK related 4)
- PYHIN1 (pyrin and HIN domain family member 1)
- MPLKIP (M-phase specific PLK1 interacting protein)
- MS4A4A (membrane spanning 4-domains A4A)
- NOX4 (NADPH oxidase 4)
- EFCAB10 (EF-hand calcium binding domain 10)
- GBX2 (gastrulation brain homeobox 2)
- MAJIN (membrane anchored junction protein)
- IL1RN (interleukin 1 receptor antagonist)
- KCTD16 (potassium channel tetramerization domain containing 16)
- GCHFR (GTP cyclohydrolase I feedback regulator)

Gene set: Genes Up-Regulated By 0.32 Mg/Kg PDE10A Inhibitor In Cortex Of HdhQ175 Mice GSE89505
Study: GSE89505
